Organism: Homo sapiens
Source: Harmonizome dataset LINCS L1000 CMAP CRISPR Knockout Consensus Signatures
Set type: gene perturbation
Association: gene-gene associations by differential expression of gene A following perturbation of gene B
Measurement: gene expression by L1000 assay

Increased expression (250):
BASP1, PPARG, AQP3, GREM1, NR3C1, S100P, IGF2BP2, PPP1R3C, EPN2, TPD52L1, COCH, SERPINE2, ROBO1, CAV2, CLU, RND3, GPR37, APBB2, CFD, TUBA1A, MGLL, SLC12A2, PHKA1, H2BC12, TFRC,
SH3BGRL, MMP2, MECOM, GHR, PTGDS, PAPSS2, EFEMP1, MAMLD1, KRT7, ADGRG2, TSPAN6, SLC38A1, CD40, WASF1, ALDH3A2, CCN5, PRSS23, H2BC5, IRS2, SCUBE2, PRAME, STAT1, SYNM, WFDC1, DUSP1,
DRAM1, CHN1, LEPR, CYP1B1, AKR1C3, SLC37A4, CCL19, CHRDL1, NEBL, BID, LAMP3, CADPS2, PKP1, ADGRG1, MT1M, PPP3CA, PENK, ALDH7A1, APOD, PAWR, AKR1C2, BCAT1, AUTS2, WLS, SRD5A1,
PCOLCE2, TPD52, FXYD3, HLA-F, CXCL12, TMCC1, XIC, ANK2, ADIRF, MYL9, GDE1, TSPYL5, ABHD4, RAB23, ERBB3, SORBS2, SPAG4, DNAJA1, CCND1, PITPNC1, CAV1, FOSB, CFH, TGM2, MCTP1,
MEIS1, AOX1, CXCL1, TAP1, ALDH1A3, TMEM35A, SLC1A1, IRAG2, FABP4, CYB5A, CD52, PHIP, PRSS12, DUSP6, POLR2I, MN1, TSC22D1, KLF4, C14orf132, SYBU, EXT1, PDIA3, STC2, MREG, CNN1,
USP6NL, COBL, SNCA, SOCS2, SERPINI1, RECK, PIN1, PLXND1, PNMA2, MPDZ, TOM1L1, TRIM29, RNH1, DSP, CCK, SELE, LSR, TMEM158, FBXW2, CD83, PLCB1, KAZN, CREB1, PAX5, SERF2,
UCHL1, HACD3, CRYM, SCARB2, SFN, FBN1, PSMB9, ARL4A, SWAP70, QSOX1, MYO10, CDC37L1, SYNGR2, DYNLL1, LPCAT1, SERPING1, KANK1, BCAR3, MYO1B, HSPA4L, JAK1, PMP22, MSMB, AKR1C1, SATB2,
SMYD2, TSPAN13, MYOF, TCF25, PGRMC2, BCL11A, ODC1, HLA-C, CDK14, MAP7, PKIG, SLC39A8, HMGA1, PDE2A, B3GALNT1, SNAPC1, CD36, ABCA5, SLC6A14, TYMP, SKAP2, MYO5A, KLHL27, HMGCS2, DIPK1A,
PYCR1, ARNT2, REPIN1, RPS6KA2, LYPD3, H2BC9, ALDH5A1, JADE3, SPOCK1, ASS1, OPHN1, P3H2, DAAM1, ANO3, SERPINB5, ADIPOQ, PDE4B, CD59, PSCA, FGFR1, COMT, TST, SNAPC3, GPER1, FOXO3,
EPAS1, TRIM2, ZNF232, WDR19, REL, GAD1, HDGFL3, PERP, SLC5A6, BPIFA1, WIF1, FTH1, CFAP20, SCAMP1, PIR, IVNS1ABP, PTGIS, NCK1, SGPP1, RGS13, PTGES, CXCL6, PRDX2, SPINT2, MLPH

Decreased expression (250):
SPP1, SGCB, RPS4Y1, SERPINA1, CASP10, SELENOP, SIRT3, MAFB, MYLK, INSIG1, CD163, PDGFA, PGGHG, F5, DLK1, CADM1, LPAR6, LSP1, DDIT4, TNNC1, ZBED2, PLXNC1, TPM4, FCGBP, GNAI1,
CD93, FCER1G, SELL, PUF60, SLN, CDC45, SLC1A4, DUOX2, LRRC17, VEGFA, MYBPC1, HSPA6, COQ8A, RETREG1, SPARC, ESR1, AQP1, A2M, ALOX5AP, GTPBP8, TNNT1, CD300A, DAPK1, ELK3, SLA,
SAMSN1, LAPTM5, MICAL2, PTN, KLF2, GIMAP6, ZBTB18, ARID4B, COL5A1, CD14, CA12, HOXC6, FXYD5, HES1, FRMD4B, FN1, LTF, PGM1, MS4A6A, HP, STAB1, HMOX1, AIF1, GATA3, CAMK2N1,
RNF144A, MYL1, SLCO2B1, ACTA1, FGB, VOPP1, NTRK2, SPINK1, OLFML2B, CXCL3, RNASE6, IL2RG, MMP9, APOC1, GALNT3, ABCG2, KCNJ16, EIF1AY, NCAM1, CKM, CCNE2, RBKS, FCGR2A, TIMM9, PRMT2IP,
PFN2, VSIG4, FOXO1, PARP4, RNASE1, TNNI2, SFRP1, ENPP1, PPBP, KLHL41, CFI, WASF3, SYNE3, TTN, CHIC2, RAB14, FCGR2B, HS3ST1, MAGEA3, CDKN1A, TNIK, LRRN3, CYBB, SLPI, LST1,
SPTAN1, HBB, IL32, ITGAM, FYB1, KRT14, VAPA, PDLIM5, MYRF, LAGE3, MYL2, GCNT3, VTCN1, BACE2, AGT, HEPH, GPX1, ALDOC, NNMT, CYTIP, FRY, ENTPD1, CASP1, THBS2, TAGLN,
CX3CR1, TNFSF10, HHEX, SESN1, CD86, MTF2, GPX3, TCN1, ENO3, REG1A, SNTB2, TNNC2, VNN1, ERG, SDC2, TSHR, ACAT2, ANXA5, TJP2, LAMB1, GOLIM4, ATP10B, PRR15L, ITGB2, SH3TC1,
MERTK, ESRP1, LY86, SLC43A3, INPP1, TAL1, PGF, HMGCR, KDM5D, MT1X, CTSB, SQLE, ALB, CSRP3, CHI3L2, YWHAE, RBM47, KLF13, MS4A4A, RAMP1, NPY1R, LILRA2, SULT1A1, KIF13B, GPA33,
UPP1, SNRK, RSAD2, CCR1, CA3, GIMAP4, C3, UBL4A, MAN1C1, AOC1, FAM50A, BIN1, FOSL2, APOA2, NPRL2, DSE, PXN, HEY1, IL1RN, CD44, MPP1, AMPD1, UAP1, NAT1, MYH2,
CTSL, NTS, TM4SF4, ADGRE1, BTNL8, GDF15, CRYAB, TFF1, TCAP, TMOD1, MUC5B, PAK1, SH3BGR, INPP4B, ACTN2, PLP2, MFNG, ANKRD11, MYL4, CEACAM7, ASPN, LYPLA1, BCOR, TNNI1, EEF1A2

Set: SMC3
structural maintenance of chromosomes 3. This gene belongs to the SMC3 subfamily of SMC proteins. The encoded protein occurs in certain cell types as either an intracellular, nuclear protein or a secreted protein. The nuclear form, known as structural maintenance of chromosomes 3, is a component of the multimeric cohesin complex that holds together sister chromatids during mitosis, enabling proper chromosome segregation. Post-translational modification of the encoded protein by the addition of chondroitin sulfate chains gives rise to the secreted proteoglycan bamacan, an abundant basement membrane protein. [provided by RefSeq, Jul 2008] (NCBI Entrez Gene Database, 9126)
Link: https://ncbi.nlm.nih.gov/gene/9126
